Organism: Homo sapiens
Source: CM4AI KOLF21J CRISPRi Gene Perturbation Atlas, Harmonizome

Up-regulated genes (246):
LRTM3, ARHGAP20, NLRP1, JMJD1C, RALGPS2, POTEF, GTF2A1L, NUPR1, PTGS1, F7, CPE, ARMCX6, MEI1, SPMAP2L, MYF6, CACNA1E, TLR7, TXNDC2, SFTPB, OAZ1, C11orf96, PRG2, CRIPTO, PIK3R6, CELA2A,
SEC14L2, MTO1, GNRH2, SPOCK2, LOC124906892, LYG1, AMDHD1, CYP21A2, LYZL6, IHO1, CHRDL2, BSND, TBX3, HSPB2, ASCC3, WEE2, TMEM45B, SLC38A8, GJA10, SPOCD1, PHF20, TMEM165, PXT1, LOC124909439, OSR2,
AQP8, ERICH1, XKR4, NME5, BTF3, CDSN, IL26, PRF1, GPR153, BBS12, ZPBP, CYP3A43, ARL2BP, SLC45A2, CNDP1, DOK7, ELAVL4, TSKS, ZNF329, CIMIP2C, PCP4L1, ADAT3, NPY, CYTL1, OR52K2,
CCL15, OR4E2, LRRK2, VPREB3, SLC39A10, CES5A, HPD, ITGBL1, MSX1, VAX2, ZNF446, GABRB1, ETV7, GBX1, TP63, GPD1, LPO, TRIM72, SLC38A11, SACK1B, KCNK3, OR9Q1, ITGB2, ACSM5, HLA-DOA,
SH2D6, SOST, ERAS, FAM90A24, AHR, OR10K2, C17orf113, TACSTD2, TRMT13, DAP, TUBA4B, NIBAN1, VWA3A, TNR, RERGL, ADCY4, COL11A2, AKR1B15, CIMIP2B, TMPRSS11D, HLA-DPA1, LEKR1, RNF182, FAM228B, GPAT2,
NIPAL4, LYPD5, DMBX1, PRELP, ISL1, XPNPEP2, COL9A1, JAML, MAG, A1BG, CCNB3, TYR, CLEC5A, SIM2, STK16, HSD17B13, ZFAND1, DRAP1, BHMT, ZNF98, TUBB8, ELOVL3, SERINC4, ABCA2, CENPC,
LOC128125816, LILRB5, BOLL, BBC3, PEX16, ITPKA, ACBD6, LMLN, PCDHB13, DNAJC5, HAPSTR2, HCST, CDH5, ASB9, HBE1, TEX15, MNX1, PCDHGB2, IL18R1, GBP4, CFP, CSTA, TTLL13, GBX2, ATP1A4,
GPLD1, ZNG1B, CBLIF, POLR1H, PASD1, OXER1, ZNF534, CALU, SPEF1, TCF21, ABCG5, PSME3IP1, SAMTOR, OSBPL1A, SPAAR, SRSF8, HLX, TPD52L2, MAB21L3, LILRA4, STOML3, SLC22A24, TPPP3, GTF2IRD2, ZNF843,
DSG3, PTPN20, GPR3, ELL, NR5A1, COA5, PRMT3, FABP12, DMTN, SLFN11, TMEM254, UBE2L5, PTTG1, EIF4G3, H2AC4, PSMA8, GREM1, PTK6, OR2A7, CDHR5, KCNJ1, CYBB, TEAD3, ACSM4, RRH,
WFDC1, TRPM5, SPATA9, GOLGA6L4, COX4I2, KCNF1, CAMP, TCF23, CLIP4, NUDT21, AKAP3, ETV2, LY6G6D, CCDC146, NHERF1, CLIC5, LPA, TPTE, LHX6, STRC, ITIH2

Silenced gene: PROB1
